# dexamethasone DB01234 mouse GSE4165 sample 2710

Organism: Mus musculus
Source: Enrichr library Drug Perturbations from GEO
Set type: genes differentially expressed after treatment with a drug or compound
Resource: http://www.ncbi.nlm.nih.gov/geo/

Up-regulated or higher (277):
Ctsc, Fbln7, Cryab, S100g, Htra1, Ceacam12, Slc39a8, Psg28, LOC100503721, Prl8a8, Egln3, MARC2, Pla1a, Prl8a2, Nupr1, Skic8, Timp2, Spint2, Tmbim1, Slc40a1, Abcb1b, Alb, Col4a2, Akr1c18, Afp,
Fth1, Apoa1, Retreg1, B4galt1, Cd81, Hsd11b1, Ctla2b, Fabp3, Map1lc3b, Pla2g7, Stx7, Psmd1, Sprr2a2, Myadm, Emp1, Socs2, Rgcc, Mgst1, Txnip, Ctsq, Srgn, Lbp, Cldn4, Fxyd5, E430024C06RIK,
Selenop, Prnp, Psg18, Plgrkt, Ceacam11, Morf4l1-ps1, Perp, Trp53inp1, C3, Lypd8, Gpx3, Ctsr, Fabp5, Saa3, Pmp22, 2010204K13Rik, Ifi30, GM19558, Rnase4, Slco2a1, Eef1b2, Cdh1, Igfbp3, Prl3b1, Aqp8,
Serinc3, Slc7a9, Ubc, Dcn, Tph1, Adamdec1, Ifitm3, Crip1, Timp3, Anxa3, Ctla2a, C78339, Clu, Tceal9, Igfbp2, Clic1, Apoa2, Rfk, Chic2, Rbms1, Lamp2, Spink1, Hba-a2, Alas2, Prl8a6,
Atp1b1, Bst1, Plet1, Maged1, Fxyd3, Rnf130, Actb, BC094435, Crip2, Grb10, Ctsb, Pdia5, Fgb, Plagl1, Tgfb2, Itih3, Fdx1, Apom, Cited1, Entpd2, Sgk1, Ly6c1, Gns, Inhca, Tnnc1,
Fbln1, Pcyox1, Aoc1l2, Ctsj, Kap, Dnajb9, Bnip3, Gsn, Plaur, F2, Mgp, Cdo1, Asb11, Tsc22d1, H6pd, Gkn2, Atp6v0c, Fos, Pdzk1ip1, Itm2c, Fhl1, Adm, Bex1, Lamp1, Serping1,
Apoa4, S100a10, Lepr, Grn, Apob, Hexa, Selenok, Dab2, Ctsa, Gm13430, Slc20a1, Tpp1, Psg16, Htr2b, Igfbp1, B2m, Spp2, H1f2, Fga, Rbp4, Inhba, Itpk1, Kng1, Tspan9, Chchd2,
Btg1, Lum, Acvrl1, Cst3, Ctsk, Dmkn, Rbp1, Laptm4b, Dazap2, Cts6, Slc2a1, Igkv6-23, Cyp11a1, Psg-ps1, Anxa1, Vdr, Neat1, Ghr, Ltbp3, Pdk4, Hsd3b1, Niban2, Trf, Cd24a, Nfkbia,
Cuzd1, Larp4b, Ctsl, Lgmn, H2-T23, Fcgr3, Scel, Prl2b1, Sprr2a1, Fmo1, Napsa, Syap1, Amot, Cpe, Rabac1, Hagh, Glul, Lpl, Tdrp, Cav1, F3, Taf7l, Pnp, Bag1, Slc23a3,
Cnn3, Fcgrt, F2r, Ly6a, H2bc13, Pnp2, Tmem37, Npc2, Ctsh, Prl3a1, Meg3, Ctss, H2bc4, Edn2, Serpinb6a, Ccn2, Cts3, Tfpi2, Bex4, Apoe, Guca2b, Psg23, Snhg6, Stard8, Cd9,
Cd68, Fgg, Gm13363, Ap3s1, Fn1, Prl8a9, Cubn, Mid1ip1, Prl5a1, Uchl3, Ttr, Prap1, Igf2, Gabarapl1, Sprr2f, Ier3, F11, Tpbpb, Ceacam14, Cldn3, Abcg1, Tcn2, Fxyd6, Sftpd, Psmd8,
Mfap5, Sult1e1

Down-regulated or lower (323):
Krtcap2, Cox6a1, Hnrnpa2b1, Cks2, Hspa8, Eef2, Rpl18, Serpinb9b, Pdcd5, Plbd1, Erdr1x, Bud31, Txn1, Rnaset2a, Aprt, Selenof, Il2rg, Dusp9, Gzmc, Klhl22, Oaf, Atp5me, Gzmd, Got2, Rpl36al, Rpl36a,
Tuba1a, Hsp90aa1, Plac1, Rnd2, Snrpg, Prl3c1, Rps27l, Esd, Snrpd2, Cfdp1, Tcp1, Gnb4, Cyb5a, Dnajb11, Tpm4, Rpl22l1, H2az1, Creld2, Rpl7a, Rpn1, Uba52, Mpzl2, Lgals1, A2m, Hmox1,
Rpl39, Actr2, Rhox6, Gga2, Septin9, Clptm1l, Cnn2, Rps2, Sdhb, Selenoh, Rpl6, Actr3, Rps28, Kpna2, Prl3d2, Gm5526, Basp1, Prl4a1, Npm1, Prl2c3, Fh1, Serpinh1, Rpl17-ps10, Hnrnpa3, Aldob,
Tma7, Ndufs2, Calml4, Plac8, Rps4l, Cycs, Atox1, Rpl11, Alad, Cap1, Pcna, P4hb, Ranbp1, Gm10335, Serpinb9g, Creg1, Gm12481, Gm10269, Erp29, Rps24, Rpsa, Upp1, Ptma, Procr, Atp5f1e,
Las1l, Ddb1, Gpx4, Cks1b, Ndufb11, Naca, Ran, Pkm, Tmem14c, Anxa4, Atp5mc3, Set, Cct6a, Arpc1b, Atp5f1b, Rap1a, Trap1a, Rpl27, Vcp, Pdia3, Gm11847, LOC100504949, Rpl13a, Rgs5, Hspe1,
Gkap1, Uqcrc2, Ada, Tmsb10, Cox7a2, Ca2, Mif, Prl7a1, Hsd11b2, Gm16374, Rps8, Krt19, Arhgdib, Dbi, Syce2, Tpi1, Ppib, Kdelr2, Prl7a2, Cyrib, Rpl31-ps12, Slc16a1, Tmem128, Anxa11, Arpc3,
Rhox5, Senp3, Coxfa4, Tpm2, Rplp0, Sec61g, Eef1g, Tgm2, GM20253, Eif3g, Cfl1, Serpinb9h, Psma4, Akt1, Cox6c, Myl12a, Impdh2, Adcy7, C1qbp, Rpl14, Plat, Myl6, Hsp90b1, Hspa5, Rpl8,
Micos10, Cox5b, Rpl3, Olr1, Nutf2, Ubb-ps, Calu, Serpine1, Rpl23a, Rpl19, Rps5, Rps21, Hsp90ab1, Atp5pd, Rps15, Atp5f1a, Galk1, Rps12, GM19420, Pfn1, Rrm2, Bsg, Gm4076, Cox6b1, Rps3,
Prl3d1, Vdac2, Lgals9, Anxa5, Arhgdia, Manf, Phlda2, Rps17, Snrpe, Rps3a1, Ostc, Snx17, Rps14, Rpl27a, Psmb7, Hba-x, Prl2a1, Ets2, Rplp2, Hdac1, Eif4a1, LOC630855, Golm1, Fmr1nb, Gzmf,
Ass1, Krt8, Bag2, Tubb5, Calr, Rpl35a, Fstl3, Hbb-y, Arpc4, Rpl10a, Rps6-ps4, Ndufs5, Tgfb3, Rps7, Rpl23, Tmem39a, Gm6788, Rps16-ps2, Tfpi, Atp5f1c, Uqcrb, Ebpl, Laptm4a, Gzmg, Rpl35,
Col1a2, Krt18, Rps23, Hspd1, Sri, Ech1, Tinagl1, Ipp, Rpl34, Trpv2, Atp5mf, Mpc1, Ndufv2, Ldha, Rps10, Rpl28, Vasp, Rpl41, Dynll2, Nme2, Hadh, Prl7d1, Tbrg1, Prl6a1, Rpl36,
Sdf2l1, Prom1, Gm6402, Magoh, Rps25, Hmgn2-ps1, Hbb-bh1, Cdk1, Prl2c2, Gm12191, Tmed2, Anapc5, Serpinb6b, Rps27a, Sumo2, Mmp1a, Rpl4, Psmc2, Aldh1a3, Cltc, Pitrm1, Rps11, Rpl21, Tuba1b, Ccl27al,
Hmgn5, Col3a1, Samm50, Rps26, Sct, Psma2, Tnfrsf9, Vkorc1, Rplp1, Mt1, Ero1a, Actg1, Sfmbt2, Cox4i1, Mrfap1, Eno1b, Rps27rt, Ssr2, Serpinb9c, Gzme, Zdhhc12, Chchd2l2

Study: GSE4165
